# DMBA

Organism: Homo sapiens
Source: Enrichr library LINCS L1000 Chem Pert Consensus Sigs
Set type: genes differentially expressed after treatment with a drug or compound
Resource: https://maayanlab.cloud/sigcom-lincs/#/Download

Up-regulated or higher (246):
ABCB6 ABCC5 ABHD4 ABI2 ACTA2 ADD3 ADGRG1 ADM ADO AKR1B10 AKR1C3 ALDH1A2 ALDH1A3 ALDH3A1 ALDH5A1 ALDH9A1 ANXA1 AP1S2 APOBEC3B APOBEC3G APOLD1 AQP3 ARG2 ARMCX6 ASPH
ATP13A3 BEX4 BHLHE41 BLCAP BTG2 CA12 CAPN2 CARD8 CASP10 CASP8 CBFA2T2 CCR5 CCR7 CD48 CD8A CDC42 CDKN1A CDKN2C CEP170 CES1 CKAP4 CKB CLCA2 CLEC7A COCH
COL15A1 COL4A5 COL4A6 CPM CSAD CST3 CSTA CTSC CXCL10 CXCL11 CXCL9 DAZAP2 DDB2 DEGS1 DEPP1 DIPK1A DMD DNMBP DPYSL3 DYRK3 ECI2 EGR2 EMP3 ERAP2 EYA2
F2R FAM131A FANCI FAS FCER1A FOSL1 FST FZD6 G0S2 GABRP GBP2 GCLC GCLM GEM GLIPR1 GLTP GNAL GNAS GPX1 GPX2 GPX3 GSAP GSDME GSTA1 GSTM3
HEY1 HLA-DOB HLTF HMGA1 HMGA2 HOXC10 HOXC6 ID1 IFI16 IGF2BP3 IGFBP2 IKBKE IL1RAP IL27RA IL2RG INPP1 ITK ITM2A KCNJ2 KCTD12 KDM7A KIF20A KIF5B KLHL21 KLK11
KRT13 KRT15 KRT17 KRT5 KYNU LAMB3 LAMC1 LAMC2 LAP3 LEF1 LGALS1 LGALS2 LIMA1 LRBA LRP10 LY75 LYN M6PR MAGEA1 MAGEA12 MAGEA3 MAGEA6 MAGEB2 MAP2K6 MAPK13
MDK MEAF6 MECOM MEIS2 MELK MLF1 MLLT11 MNAT1 MSX1 MYCL NCF2 NEMP1 NES NETO2 NIPSNAP2 NR0B1 NSUN3 NT5E NTRK2 PASK PDE10A PDE4A PDLIM4 PER2 PEX11A
PFN2 PGD PHC1 PHLDA1 PIP PIR PKIA PLAT PLCB1 PLIN1 PLOD1 PNMA1 PNMA8A PORCN PRAME PSME4 PTHLH RAB40B RFNG RGCC RGS5 RIT1 ROBO1 RPP38 RPS6KA5
RXYLT1 S100A2 SCML1 SCPEP1 SELL SERPINA1 SERPINB5 SERPINB6 SERPINE1 SERPINE2 SESN1 SFRP1 SGK1 SH2B3 SHTN1 SMC1A SPARC SSX1 ST18 STC1 STEAP1 SVIL SYNM TBC1D8 TDP1
TFPI2 TGFA TGFBI TIGAR TIMP1 TKTL1 TMT1A TNFAIP3 TP53I3 TP63 TRIP12 TUBA1A TUBB6 TYMP UCHL1 UPK1B VTCN1 WDR26 YRDC ZNF266 ZSCAN31

Down-regulated or lower (247):
MYL9, NFIL3, LSM5, ASL, CLIC4, DMBT1, KRT19, NNMT, SIKE1, IMPA2, NUPR1, STMN2, CX3CR1, GLOD4, HS3ST2, COX7A1, PHACTR2, SORL1, MS4A1, PCDH9, C1QB, CLIP2, EIF2AK3, FCN3, CDKN2A,
TLE1, IFI6, SUMO3, ACOX2, CCN3, RAB8A, XAF1, SELENOP, CHAC1, CYP2A6, KHDRBS3, BMP2, YME1L1, SEC61G, KCNK5, MMP7, JMJD6, HSPA8, KCNS3, HAMP, ACKR3, MUC5B, EPB41L4B, SRD5A1, TSPAN13,
AOPEP, S100P, MT1H, ALDH8A1, ZHX2, PIK3R1, COL10A1, TPD52L1, RPS4Y1, SEMA3B, PFDN4, GAB2, KRT8, THOC7, MRPS12, AZGP1, WTAP, IFIT1, EFNB2, MT1M, TAGLN, CEACAM6, POLR2I, ACSL1, SUPV3L1,
MT2A, PKIG, MT1HL1, PAX5, ZNF423, XYLT1, VASH2, SAMSN1, EPHA3, LGALS8, KCNN2, TXNDC9, NCOA3, KBTBD11, RARRES2, KAZN, CITED2, ASS1, MFAP5, CYB5A, TMEM100, LUM, EZR, TPM4, MT1X,
MAGOH, ADGRL2, FGF9, NEFM, KRT20, DNAJC3, SOSTDC1, CXCL3, VCAM1, RASGRP2, CD79A, SSBP2, POSTN, ADIRF, DEFA4, PRPF3, ARG1, CD79B, ZNF91, LAT2, PCNA, HEPH, KDM5D, HSPE1, EIF1AY,
AHNAK2, MT1F, CCL4, HBD, CAMP, MUC1, TOX3, TENM3, CUTA, WASL, CTSG, BFAR, DHCR24, HSPA2, DNAJA3, CKS2, SULT1C2, RIMS3, CXCL2, LTBP1, PPFIBP1, RND3, INSR, RSL1D1, ANXA4,
SMPDL3A, NRCAM, SLC39A8, PNMA2, XBP1, SLC1A1, CRYAB, FGG, RGS13, KIF1A, DDX3Y, CTSE, DNAJC15, ITGB2, MTUS1, INPP4B, HBB, CFB, ENDOD1, DENND2D, IRX5, AGT, EFHD1, LSS, RAB17,
CBS, ENPP2, MGLL, NDNF, CXCL1, NEBL, AMDHD2, PPL, CFD, RFTN1, ACD, LIPC, ELANE, HPGD, HMOX1, PRDX2, EREG, RNASE2, SLC39A14, CPA3, FABP1, CHL1, PFKL, TARP, KCNK12,
OLFML2B, C7, IL1R1, DPYSL2, CRISP3, ALOX5AP, ERBB2, TACSTD2, SST, CLDN5, FLRT3, SPIN1, PID1, CTSD, SFTPC, DCN, NOTCH1, VPREB3, FDPS, MT1E, ID2, CLIC5, CA4, PLK2, CHGB,
AUTS2, PAPSS2, COL2A1, DHCR7, RHOBTB1, INHBB, CD19, FGB, BEX1, LTF, CD22, MT1G, CDC20, ADGRG2, AMOTL2, GDPD5, GATA6, PON3, SNX11, MPC1, TNS3, GPNMB
